Set: BRD-A24054354_-666_VCAP_6.0_h_10.0_um
Species: Homo sapiens
Database: Harmonizome dataset LINCS L1000 CMAP Signatures of Differentially Expressed Genes for Small Molecules
Set type: small molecule perturbation
Association: gene-small molecule associations by differential expression of gene following small molecule perturbation
Measurement: gene expression by L1000 assay

Increased expression (61):
1060P11.3 ACKR3 ADM AK4 AKR1C1 AKR1C2 AKR1C3 ALDH1A1 BNIP3 CAST CD14 CD163 CDKN1A CSF3R CX3CR1 CXCL8 FCN1 FPR1 GCLC GCLM HBB HMOX1 HSPA1A HSPA6 HSPB8
ID1 ID3 IL6ST KDM3A KLF4 MAFB MAGEA6 MAN1A1 MARCKS ME1 MIR22HG MNDA MPO MUC4 NEAT1 NQO1 NQO2 NRCAM NRN1 PCSK1 PFKFB3 PLOD2 PPBP RAB32 RELB
RRAS2 S100A12 SAT1 SERPINA1 SOD2 SQSTM1 TICAM1 TLE1 TNFAIP3 TXNRD1 VEGFA

Decreased expression (25):
ALDH1A3, C7, CRYBG1, CTSH, CYP4B1, DUSP6, GPRC5B, GREM1, H2BC12, H2BC12L, H2BC5, HPGD, INPP4B, IPO13, ISG15, LAMP5, LGALS1, MDK, NES, PDGFRA, PRSS2, PTGIS, SMYD3, SPINK1, SPP1
